Gene set: P2RY12 knockdown 96h HCC515
Species: Homo sapiens
Database: Enrichr library L1000 Kinase and GPCR Perturbations
Set type: genes differentially expressed after knockdown, knockout, mutation or overexpression of the named gene
Resource: https://clue.io/

Up-regulated or higher (300):
SAA3P, NBL1, GPR6, C6orf62, PBK, PIP, CHRNE, GPR50, ELF5, ALMS1, SLC6A11, MRPS18B, SRSF9, NUDC, CCL20, SLC12A6, LMO7, CHRNA10, CNOT9, TWF1, LILRP2, CADM4, ORAI2, BMP8B, LAP3,
IMPACT, EVPL, ALPI, SGK2, ATP4A, RGS9, OXT, ANKMY1, BCL2L14, TMEM143, NME7, GMDS, OR51E2, TNFRSF13B, CLEC1B, KRAS, RBM23, ME3, IL16, H3-4, ZBTB7B, LAMA2, CLBA1, BAHCC1, NHLRC2,
STK38, CREB5, NEK4, GLP1R, BTN3A1, NEU2, KMT2D, GRM5, OBSCN, RNLS, DHDDS, PPM1B, GPR162, NSG2, SFI1, RNF39, CSH1, SF3A2, DDX28, TGM1, LAPTM4A, PGAP3, LOC100131510, ABCB8, KRT37,
ADGRE3, DHX34, TLE6, MRS2, ABL2, PITPNB, CNTN6, FPR2, GM2A, TPMT, CACNA1G, RCVRN, SLCO5A1, ZNF580, ALOX12, KCNAB1, KRT3, THOP1, IL6R, APAF1, ASB1, HRH2, C5orf22, GOLGA2P5, SCARB1,
GOSR1, ATAD3A, SMARCE1, PRDM5, ERI2, IKZF4, ULBP2, FBXO41, OMG, GUCA1B, NPHP4, FZD6, CEP192, CSH2, AXL, HSD17B2, LOC100130741, PRKACG, EPB41L4A, IDS, RPP40, TCTN1, ULK2, EFCC1, PES1,
PSG7, TUBA8, TBXT, IPO5, H4C5, RARB, PRMT1, TCF20, SIRT5, EPN2, LRP1B, DAB1, MEGF6, LDLR, SLC13A4, OTUD4, GCAT, PTPRC, FUT7, TMEM238L, PYGO1, DOP1A, CKM, IQCK, GRIN2C,
STX11, RPS15, CMKLR1, SLC18A3, ARAP2, SLC7A4, SYT12, GRM7, SEMA3D, CENPQ, KIF25, RPL5, PAPPA2, OXCT1, MRTFA, FMNL1, TST, FCGR3B, ZBTB14, AOC4P, CHODL, RANBP1, RANBP9, RAP2A, OR7C1,
PGM3, KRT33A, CADM3, LOC339290, MAP1A, STX16, SLC12A7, HSD3B1, LMAN1, TBC1D22A, RPL3, CXCL1, OR1F1, ONECUT2, GRTP1, LCT, BICRAL, GH1, TSC2, GTSE1, PRKY, CLDN17, ADCY1, ADAM17, DDX54,
KSR1, RGS6, TSHZ2, HTR7, PPID, SAA4, CDKL5, MYT1, ACBD3, KCNA4, IGHA1, SLC17A9, GABARAPL3, NPHS1, CLCN1, ACBD4, CHIA, REPIN1, ZNF165, GJA9, SYNJ2BP, RXRG, ADRB1, FASN, IL5RA,
P2RY10, DYNC2I1, MACF1, STRN, VSX1, MTOR, TEX261, KLHL21, ST8SIA5, MTARC1, SPIDR, PARK7, ARAP1, SLITRK2, P4HTM, CCAR2, NUP153, PTPN14, LOC440792, ATP2A2, PRKCA, OR10H1, HK3, MRPS12, TYMS,
ZNF646, IRF4, UTP6, HLA-C, MINDY1, FN3KRP, MRPS18C, SEMA3C, CSPP1, VPS33A, EFCAB6, PCYT2, CCT8L2, DNAJA1, RPS17, COX7A2L, MYO7A, MAST2, MYLK, KRT8, NBR2, CDH15, EGFL6, GRIK1, MAP3K8,
YBX2, NAT10, GBX2, TMEM185B, FOXD2, LOC79999, DCPS, P2RX7, BZW2, ABI1, EEF1AKMT2, PDE4DIP, LPIN2, RAB2A, ABR, HSPB1, PDE7B, REEP4, UMPS, CLCNKB, CA10, MNS1, ERAL1, C12orf43, KCNAB3

Down-regulated or lower (300):
ELOVL1, ZNF688, IPO9, RBCK1, RPL21, SLC24A2, KLC1, RFXANK, SLC22A8, ZBTB39, PPARD, TUBA1A, CHRNA2, FXR2, CASR, CNGB1, ABCB4, ADARB1, ZDHHC6, H2AC8, MCPH1, KLF17P1, SMO, ETAA1, MTCH1,
NUP160, ADCYAP1R1, SPDEF, PVT1, HS6ST1, HTR2B, ANTXR1, FBXL7, GRM1, DNAJC8, HRH1, ITSN2, CRH, SEMA4C, MOBP, ARB2A, SLC14A2, APOOL, ST8SIA4, SLC20A2, NPY2R, WNT3, STRADA, SLC6A2, USP16,
PIKFYVE, NSUN3, DNASE1L1, SCAND2P, AMBN, NKX2-5, DCAF17, C14ORF56, SLC35G2, NIPAL2, SPIN1, ZNF205, SERPINB8, PPP3CB, RPL27, RPS6KB2, CAMKV, HTR3A, RPN1, DUSP4, POLR3F, MAMLD1, SMAD9, AIRIM, ZNF44,
ZIC4, SEPHS2, PACSIN3, WARS2, PLEKHA1, PDK2, LRCH3, SAP130, OCM2, TRD, RNASE2, FGF3, RPS10, AQR, BRSK2, BPY2, SQSTM1, KIF2A, NEUROG3, FCF1, FBXO22, PPM1F, HTR3B, PCGF1, GRIP1,
ZNF212, ESR1, ARMC6, RTCA, TRIP11, NTSR2, B4GALNT1, PSMC5, CDIPT, NEU3, RPL36A, CDK19, PPFIA2, TRIM68, MSC, NCS1, ZNF253, GDF9, FOXG1, MIP, PTPN6, TSPY1, F2R, CLDN16, NKRF,
SSNA1, CDC14A, SLC22A6, SAG, EPHA1, GSK3A, GIPR, ERCC3, CCL27, UBC, MOGAT2, ADAM20, RGR, BCAP31, FOXA2, GOLGA6A, PPP4R4, ST3GAL2, SNAP25, DLGAP2, YEATS4, HOXA6, KLHDC2, RAB11FIP3, LIMK1,
NUP88, NECTIN1, CRYGA, POLR2C, PLPPR2, FRS3, MLL4, MED14, TRMO, NAGPA, ADGRB1, PLA2G3, CARF, RHBDD3, HACL2, AKIRIN2-AS1, CNGA3, RRAGA, PTK6, TEP1, FKBP15, KCNH1, CTPS2, RAB27B, INPP4B,
HACD3, MYEF2, GPR25, MED20, CD247, AMELY, TOR1A, TP53AIP1, TRMT1, ADAMTSL4, CMTM6, SEMA7A, STK16, PRR16, SNTB1, WT1-AS, ACAD10, TCF7, SLC12A9, LY6G6E, ZCCHC2, RGP1, OXSM, ZNHIT6, KCNJ5,
CHRNA6, SETMAR, MAZ, TMC7, TSSK1B, PCDH17, PGRMC1, NPTX2, TRPV5, EXOC3, ZFYVE26, RPL18, PEX11A, RHO, ADORA2B, HUS1, LOC441601, BLCAP, COA7, SLC67A2, HGC6.3, LHX1, DRC4, MOS, OR5I1,
SPACA1, B3GAT3, RGSL1, KIDINS220, RPL23A, ADAMTS7, PSG2, CCNO, SPATA31C2, ATP6V0A2, IQCB1, CHRNA3, ACTR1B, MOK, PRRG2, DDX47, ICAM1, FZD5, KCNJ8, PRKRIP1, TRIM3, EXTL3, GJB1, CTF1, FAF2,
PANK4, EPOR, RPS3A, PDCL, RPL32, PIWIL1, TEX28, RPS3, MID1IP1, KRT76, HOXB8, PLXNA2, URB1, LRP10, ZNF274, FBXL18, PPP6C, PEX11B, JPH2, ZNF273, IGHG1, CHRNA4, TRPM4, MYH15, SSX7,
DPEP3, ADAM18, PPM1A, CHD8, ABHD6, HCN2, RNF123, TLX2, HAUS6, ABCD1, SEPTIN6, NUAK1, ATG13, ZNF446, CSNK2A2, HS3ST3B1, ST8SIA3, SEC14L4, HPS1, CHIT1, PHOX2A, STIM1, RPS18, HLA-DQB2, VPS53
